Gene set: Ouabain (Octahydrate)_RKO
Species: Homo sapiens
Database: Harmonizome dataset Tahoe Therapeutics Tahoe 100M Perturbation Atlas
Description: Ouabain (Octahydrate) perturbation in RKO cell line (Tahoe Therapeutics)
Set type: drug perturbation
Association: gene-drug perturbation associations by differential expression of gene following drug perturbation
Measurement: gene expression by RNA-seq

Increased expression (100):
- TXNRD1 (thioredoxin reductase 1)
- ITGB1 (integrin subunit beta 1)
- SERPINE1 (serpin family E member 1)
- UBR5 (ubiquitin protein ligase E3 component n-recognin 5)
- IARS1 (isoleucyl-tRNA synthetase 1)
- PSME4 (proteasome activator subunit 4)
- ATP13A3 (ATPase 13A3)
- ERO1A (endoplasmic reticulum oxidoreductase 1 alpha)
- RTN4 (reticulon 4)
- TPD52 (tumor protein D52)
- ENTPD7 (ectonucleoside triphosphate diphosphohydrolase 7)
- CAPRIN2 (caprin family member 2)
- ZEB1 (zinc finger E-box binding homeobox 1)
- SPRED2 (sprouty related EVH1 domain containing 2)
- NAMPT (nicotinamide phosphoribosyltransferase)
- USP3 (ubiquitin specific peptidase 3)
- BIRC2 (baculoviral IAP repeat containing 2)
- MAST4 (microtubule associated serine/threonine kinase family member 4)
- UPP1 (uridine phosphorylase 1)
- JMJD1C (jumonji domain containing 1C)
- EMP1 (epithelial membrane protein 1)
- RAD21 (RAD21 cohesin complex component)
- MAPK8 (mitogen-activated protein kinase 8)
- PTPN1 (protein tyrosine phosphatase non-receptor type 1)
- EPB41L2 (erythrocyte membrane protein band 4.1 like 2)
- ADAM17 (ADAM metallopeptidase domain 17)
- PALM2AKAP2 (PALM2 and AKAP2 fusion)
- RASA2 (RAS p21 protein activator 2)
- UBA6 (ubiquitin like modifier activating enzyme 6)
- DHX15 (DEAH-box helicase 15)
- NCKAP1 (NCK associated protein 1)
- KDM6A (lysine demethylase 6A)
- PPP2R2A (protein phosphatase 2 regulatory subunit Balpha)
- ABI1 (abl interactor 1)
- CKAP5 (cytoskeleton associated protein 5)
- SPTAN1 (spectrin alpha, non-erythrocytic 1)
- ETS1 (ETS proto-oncogene 1, transcription factor)
- OXR1 (oxidation resistance 1)
- SUCO (SUN domain containing ossification factor)
- NEK7 (NIMA related kinase 7)
- CCNL1 (cyclin L1)
- MCL1 (MCL1 apoptosis regulator, BCL2 family member)
- RRAS2 (RAS related 2)
- CDCP1 (CUB domain containing protein 1)
- NKTR (natural killer cell triggering receptor)
- CWF19L2 (CWF19 like cell cycle control factor 2)
- FAM91A1 (family with sequence similarity 91 member A1)
- TPR (translocated promoter region, nuclear basket protein)
- PALS1 (protein associated with LIN7 1, MAGUK p55 family member)
- BRD2 (bromodomain containing 2)
- SNX9 (sorting nexin 9)
- TNFRSF10D (TNF receptor superfamily member 10d)
- CENPC (centromere protein C)
- CDK17 (cyclin dependent kinase 17)
- ADAM9 (ADAM metallopeptidase domain 9)
- MTMR3 (myotubularin related protein 3)
- C2CD2 (C2 calcium dependent domain containing 2)
- RLF (RLF zinc finger)
- CCNY (cyclin Y)
- YTHDF3 (YTH N6-methyladenosine RNA binding protein F3)
- GARS1 (glycyl-tRNA synthetase 1)
- COPA (coat protein complex I subunit alpha)
- BTAF1 (B-TFIID TATA-box binding protein associated factor 1)
- CTNNB1 (catenin beta 1)
- RNF145 (ring finger protein 145)
- ASNS (asparagine synthetase (glutamine-hydrolyzing))
- KDM5C (lysine demethylase 5C)
- NCOR1 (nuclear receptor corepressor 1)
- SMURF2 (SMAD specific E3 ubiquitin protein ligase 2)
- NUP153 (nucleoporin 153)
- RIPK2 (receptor interacting serine/threonine kinase 2)
- MARCHF6 (membrane associated ring-CH-type finger 6)
- EIF4A1 (eukaryotic translation initiation factor 4A1)
- CTTNBP2NL (CTTNBP2 N-terminal like)
- ELL2 (elongation factor for RNA polymerase II 2)
- EIF2S2 (eukaryotic translation initiation factor 2 subunit beta)
- PHC3 (polyhomeotic homolog 3)
- DDX50 (DExD-box helicase 50)
- USP9X (ubiquitin specific peptidase 9 X-linked)
- FOXJ3 (forkhead box J3)
- NUP58 (nucleoporin 58)
- SCAF8 (SR-related CTD associated factor 8)
- CTDSPL2 (CTD small phosphatase like 2)
- CNOT2 (CCR4-NOT transcription complex subunit 2)
- G2E3 (G2/M-phase specific E3 ubiquitin protein ligase)
- RSRC1 (arginine and serine rich coiled-coil 1)
- OTUD4 (OTU deubiquitinase 4)
- USP24 (ubiquitin specific peptidase 24)
- PLEKHA2 (pleckstrin homology domain containing A2)
- PTBP2 (polypyrimidine tract binding protein 2)
- MTMR2 (myotubularin related protein 2)
- CNOT1 (CCR4-NOT transcription complex subunit 1)
- AFDN (afadin, adherens junction formation factor)
- PDS5B (PDS5 cohesin associated factor B)
- POLR2A (RNA polymerase II subunit A)
- ROCK1 (Rho associated coiled-coil containing protein kinase 1)
- TOP2B (DNA topoisomerase II beta)
- TLN1 (talin 1)
- GLRX (glutaredoxin)
- ECT2 (epithelial cell transforming 2)

Decreased expression (100):
SEMA3A, ZNF438, HDAC9, DLC1, RPS6, FRMD6, PABPC1, HSP90B1, HMGA2, RPLP2, PTMA, LPP, PBX3, MT2A, FRMD4A, RPS19, TPT1, SLC38A2, TEAD1, NAP1L1, FLNB, RPS12, TTR, PCNX4, NABP1,
RPL35A, RPL37A, RPS3, NAV3, BNC2, RAD51B, HERC4, RPL8, IMMP2L, RPLP1, RPS8, GBE1, MMAB, TMSB10, IFI16, NAV2, RPL23, RPL7A, ARHGEF28, ASPH, CALD1, HSPD1, EIF3A, HNRNPA2B1, MTAP,
ZSWIM6, RPS27A, ARHGAP22, DENND1A, RPS29, CUX1, RPL34, TPM4, P4HB, SAMD4A, ADAMTS6, ERC1, ASAP1, DGKI, SUPT3H, RPL9, RPL26, RPL7, S100A9, ZBTB20, RPS25, EIF1, RPS24, EIF4G3, ALCAM,
MAPKAP1, RPL35, SET, MKI67, RPL12, RPS21, YBX1, SSR3, RPL30, DNAJC5, SCMH1, RPS16, SQSTM1, RPS2, GALNT18, TRIO, SON, ENO1, RPL37, RPS5, EXT1, CAVIN1, RPS13, SRRM2, EXOC4
